# K562 TUCIDINOSTAT 100NM 24H

Organism: Homo sapiens
Source: Enrichr library Sciplex Drug Perturbation Signatures 2025
Set type: genes differentially expressed after treatment with a drug or compound
Resource: https://jaspar.elixir.no/

Up-regulated or higher (498):
ABCB9, ABHD3, ABHD5, ABRAXAS1, ACBD3, ACLY, ACSM3, ACTG1, ACTR2, ACTR3C, ADAMTS14, ADD3, ADGRB3, ADGRE2, ADGRL1, AFF1, AHI1, AHNAK, AIG1, AK1, ALPK1, AMOTL1, ANO10, ANXA11, AP1B1,
AP2S1, APOC1, APOE, APTX, ARF4, ARHGAP12, ARMC8, ARV1, ASAP3, ATAD2, ATAD5, ATG10, ATG5, ATP11A, ATP1A4, ATP5MF, ATP8B2, B2M, BBX, BCCIP, BCR, BICD1, BLM, BMP2K, BRF1,
BRI3BP, BRWD1, BSG, BTBD9, BTG1, BTNL9, CA8, CALR, CALU, CAMKMT, CANX, CAP1, CCDC32, CCDC57, CCM2, CCND3, CCT3, CD163L1, CD164, CD52, CDC123, CDC42, CDC42BPA, CDC45, CEP104,
CERS4, CFAP161, CHAF1A, CHD1, CHD7, CHML, CHPT1, CHST11, CKAP5, CLASP1, CLINT1, CLNS1A, CLSTN1, CLTCL1, CLYBL, CMAS, CMIP, CNOT4, COA1, COX8A, CPEB4, CPED1, CREB5, CREM, CRLF3,
CSPP1, CTSB, CUTA, CYRIB, DAPK1, DCTD, DDB1, DDI2, DDX10, DENND4C, DERL1, DFFA, DHX57, DIXDC1, DMD, DNAH14, DNAH8, DNAJC6, DNM1, DOCK2, DOCK6, DOCK9, DSCAM, DTL, DTNBP1,
ECT2, EDEM3, EHBP1, EIF3A, EIF3I, EIF4G1, EIF4G3, ELL2, ELOVL6, EMC3, ENPP3, ENSA, EPB41, EPB41L2, EPRS1, ERC1, ERCC1, ERI3, ESCO1, EXO1, EXOC6, EZH1, FAF2, FAM133B, FAM178B,
FAM184A, FAM222B, FAM78A, FANCL, FBL, FBXL13, FBXL2, FGF13, FKBP15, FKBP5, FLOT1, FNDC3B, FOXP1, FRYL, FSCN1, FTH1, FXYD5, FYCO1, GAB3, GABRA3, GABRG3, GALNT12, GAPDH, GATD1, GMDS,
GMEB1, GMPR, GNPTAB, GOLGA8B, GOLIM4, GPANK1, GPC6, GRB10, GRB2, GSE1, GSR, GSTP1, GTF2IRD1, GYPE, HBE1, HBG1, HBG2, HBS1L, HDAC8, HDLBP, HIP1, HLA-E, HNRNPC, HSP90B1, HSPG2,
IBTK, IFT25, IGFBP4, IKBKB, IL23R, ILRUN, INTS4, IPO9, IRF2BP2, ISG20L2, ITGB3BP, KANSL1, KAZN, KDM7A, KHDC4, KHDRBS1, KIF1B, KLHL13, KLHL23, KLHL5, KLHL8, KPNA6, KRT18, KRT8, KSR1,
LAPTM5, LARP1, LDHA, LGR4, LMO2, LPCAT3, LYZ, MAGI3, MAML3, MAN1A1, MAN2A1, MAP3K1, MAP3K20, MBNL1, MBOAT1, MCF2L2, MCM3, MCM7, MCU, MDH2, MECOM, MFGE8, MFHAS1, MICU2, MLXIPL,
MRFAP1, MRTFA, MTHFR, MYH9, MYL4, NAA40, NACC1, NANS, NCAM2, NCLN, NDUFS2, NEDD4L, NEMP1, NF1, NFIA, NFIB, NIPBL, NLRP1, NMU, NONO, NOSTRIN, NPL, NPRL3, NSD2, NUCB1,
NUCKS1, NUDC, NUDT3, NUFIP2, NUMB, NUP35, NUP62, OAZ1, OBSCN, OSBPL6, OTUD7B, P4HA1, PARD3, PARG, PARP1, PAXBP1, PDIA4, PDIA6, PDZD8, PGM2L1, PHC3, PHF12, PHF20, PHF21A, PHGDH,
PIAS2, PICALM, PIEZO1, PIK3C2A, PIK3CB, PIP5K1A, PKM, PKN1, PLCL1, POLR2A, PPIA, PPIB, PPP1R16B, PRCP, PRKAR2A, PRKCB, PRKCI, PRKCSH, PRKN, PRP4K, PRPF8, PRRC2B, PSMA1, PSMA7, PTMA,
PTPN1, PTPRJ, QARS1, QPRT, RAB1A, RAB3B, RABGAP1L, RABL6, RAD51B, RAD9A, RAI14, RAP1B, RAPGEF2, RARS2, RASSF3, RBMX, RCOR1, RELN, RERE, RHBDD1, RHBDD2, RHCE, RHD, RHOBTB1, RHOG,
RHOH, RIPOR3, RNF138, RNF157, RNF19A, RNF24, RPL13A, RPL14, RPL15, RPL23, RPL27, RPL32, RPL37, RPL37A, RPL5, RPL7, RPLP1, RPS11, RPS15, RPS15A, RPS16, RPS17, RPS25, RPS27, RPS29,
RPS4X, RPS5, RPS8, RPTOR, RREB1, RSL1D1, RTN4, RYBP, RYR1, SACK1A, SACK1D, SAMD1, SAMSN1, SASH1, SCAPER, SDCCAG8, SDHB, SENP6, SEPTIN11, SERP1, SETD5, SF3A2, SFPQ, SFTPA2, SFXN1,
SHLD1, SIAH2, SKP1, SLC25A37, SLC2A13, SLC30A9, SLC35D4, SLC39A11, SLC39A14, SLC39A3, SLC44A5, SMARCC1, SMIM44, SNAP29, SND1, SNRPB, SNX19, SNX29, SNX9, SORBS1, SOS1, SPC25, SPIRE1, SPMIP2, SPTB,
SRPK2, SRRM1, SSB, SSBP2, SSR2, ST3GAL2, ST6GAL1, STAU2, STIL, STIM2, STMN1, STRBP, STXBP5, SUGCT, SUGT1, SUSD1, SYCP2L, TAF3, TASP1, TEAD1, TEX15, TFRC, TGOLN2, THRB, TMEM116,
TMEM117, TMEM131L, TMEM135, TMEM165, TMEM248, TMOD1, TNFRSF10B, TOP2A, TOX4, TPCN1, TRA2A, TRAPPC12, TRPV2, TSPAN5, TUBB, TUT4, TXLNG, TXNIP, UBAC1, UBB, UBE2R2, UBE3C, UBE4A, UQCRH, USP15,
USP34, USP45, UTP18, UXT, VIM, VPS13D, VPS41, VPS54, VPS72, VWDE, WAC, WASF2, WDR41, WEE1, WNK1, XPO6, YWHAE, ZBTB20, ZCCHC17, ZFAND3, ZFPM1, ZKSCAN1, ZNF609

Down-regulated or lower (499):
ARHGAP21, XRN2, FNBP4, R3HDM1, TAOK3, MLLT10, NUP214, CEP57, UNC13D, SURF4, SRPK1, PTGES2, CUL4A, MDN1, MFSD11, KLHDC10, OSBPL3, KDELR1, TCF12, KIF14, ANKRD17, UBE2D2, RNASE12, EIF2B3, RBBP6,
PUS7, JMJD1C, ACTN4, MTFR1, SLC5A3, SLC6A8, SMURF1, PDIA3, CLIP1, PAN3, BACH2, UBE4B, GNPDA1, AQR, RAB3GAP2, NR2F2, PRKAR2B, MIA3, YY1AP1, NT5C2, CAPN7, LIN28B, CDKAL1, EP400, PKP4,
GALNT5, MAP4, ABL1, AAK1, SNTB2, AKIRIN1, MEF2C, ACBD6, LEPROT, ARL15, TMEM41B, PARN, HIPK2, STAT5A, GCLM, CDK12, BRIP1, DENND4A, INO80, AHCYL2, FBXW11, S100PBP, TTC27, GPBP1L1, MTHFD1L,
CTCF, NCAPG2, DIDO1, CYP20A1, CENPK, BCAS3, FAM168A, SIN3A, DPEP3, DPP8, OPA3, DNA2, SCAF11, GATAD2B, TLK1, SLC38A10, ANK1, ANK3, SPG11, ELAVL1, TRAPPC9, ATP2B4, HMGCR, ASPM, LIMS1,
UBE2G1, PHACTR4, PPP1R12A, ARID2, BCAT1, TMEM87A, GPHN, PPARD, TALDO1, SFXN5, NEK1, RPLP0, ADAM17, EPHB6, EIF3H, IGF2BP3, ASAP1, PRPF6, CDC25C, RAB40C, ACACA, MTX2, EPC2, RFC2, PPP6R2,
QKI, MBD5, MTDH, RPAP2, PPM1F, GIGYF2, MYO1D, TGFBR3, TMEM168, FDPS, MSN, DNAJC9, ADAMTS3, BDP1, TAOK1, CTSC, CAPNS1, SLC2A3, ITFG1, DYRK1A, AP2B1, CBFA2T2, RBM6, ACSS2, ECPAS,
CAPN15, MDM2, BNIP3L, THADA, RPRD1A, ANTXR2, MTOR, KDM5B, AP2A1, DNAJC11, IQGAP1, KIF2C, GOSR1, TIAM2, SMG6, CSE1L, SMAD3, RAB27B, NAP1L1, CCDC88A, MAML2, RUFY2, MARK3, SYNRG, PTTG1IP,
MEIS2, DPY19L3, ZC3HAV1, MICU1, RPLP2, RBM15, HECTD4, CTDSPL, NAA25, YES1, TBK1, DAND5, TNFAIP8, HMBOX1, DCAF10, ZNF207, DHCR7, ZEB2, TPT1, UBE2N, LRP12, METTL16, BRAF, TMEM120B, ZYG11B,
XKR3, NF2, ANAPC10, EZH2, VEPH1, MKLN1, NOP58, NOL4L, ATF7IP, CNOT10, CSNK2A2, ATP6V1E1, ADGRV1, NQO2, SNRNP200, HERC2, SDAD1, KCMF1, MCAM, HS3ST3A1, NARS2, PSMD5, TNRC18, DYNLL1, REV3L,
RAB18, PCYT1A, CCNF, TTC3, LRBA, TNPO3, LDLR, BAZ1B, SMYD3, PPP2R5C, NCOR1, EEA1, NSD1, ARIH1, ARHGAP6, BAZ1A, ERBIN, SRRM2, TRAM1, ABL2, LMBR1, RHOT1, ESYT2, EIF2AK2, CTBP2,
MKI67, AOPEP, ANXA2, USP47, ESRRB, SGMS1, LONP2, HM13, MYO18B, PDCD11, DOCK8, ATP6V0A2, UBR1, SON, TYW1, UBR3, N4BP2L2, SOS2, GON4L, DLG1, CLASP2, SLF2, PMEPA1, DENND1A, TRPM7,
SIPA1L3, AGAP1, TRPS1, ASXL1, VKORC1L1, NIBAN1, HUWE1, G3BP2, MMAB, ARID1A, EYA3, HPCAL1, RANBP10, DLAT, ARID1B, FBXO22, PTPRC, HP1BP3, ANKRD11, WARS1, CDK13, DHDDS, ZFAND6, NEDD4, NFE2L2,
UBR4, LSG1, POFUT4, TASOR2, PTPN7, BLTP3A, TRIM24, SCFD1, SS18, PTPN2, ANKRD28, ZNF638, NLN, SCMH1, XIAP, UBR2, HNRNPU, USP32, ELOF1, ZBTB35, PRKCA, SPRED2, KIDINS220, NCOA3, ARHGAP1,
RC3H1, PITPNB, PTPN4, NFAT5, SLC6A6, MYO19, TENM1, RSBN1L, ELP4, RPS6KC1, HELZ, CD55, MARCHF6, PRKDC, USP6NL, FANCA, MARCHF5, RSRC1, TFPI, TAB2, AGPS, IWS1, TTC17, RFX3, MYO16,
ZSWIM8, KIF2A, ATXN2, TNKS, GORASP2, UBE3A, AKAP9, MKNK2, ZRANB3, SUGP2, UBN1, RNF149, ASH1L, PRPF40B, ATP2B1, PPIP5K2, PEX14, HS2ST1, SF3A3, ANLN, RAB28, ZNF785, GGPS1, MACF1, IMMP2L,
UBA6, MAST2, DIAPH1, ORC3, PPP3CB, NRAS, RBM3, PCGF6, SOX6, RANBP9, CEP170, ARID3A, VAPA, SUPT6H, STX12, SEC22A, SUZ12, DBF4, GTF2F2, MYCBP2, GTF2I, MLXIP, DCAF7, ARHGAP11B, CDH12,
RAB10, ZFPM2, CMSS1, COX5A, PABPC1, LRRC8B, TSC22D2, MED13L, GBE1, SLTM, CEP85L, RBPJ, LRRFIP1, MAP4K3, NR2C2, TRRAP, ST3GAL3, CAPRIN1, FBXO11, CEP350, COXFA4, CARS1, NFATC3, NAP1L4, SMCHD1,
ATP5MC2, HNRNPM, AVL9, RPRD2, CD58, SHLD2, HNRNPD, RNF111, CHD9, KIAA0319L, MARCHF7, EFCAB14, XPO5, THOC2, RRAS2, SCAP, MAP3K5, NRDC, LBR, CHCHD3, METTL8, STK40, TET2, CLTC, SETD2,
POLH, UBXN7, HADHA, XXYLT1, PROS1, IGF2BP2, NCAPD2, CLU, LONP1, RABEPK, MRPS27, SLC38A1, SCAF8, CBFA2T3, CBL, DDX56, SMAP2, SEMA3A, LCORL, LIN9, RHEB, LRCH1, KPNB1, TRIM37, TMEM131,
CAB39, SPTBN1, AFG2A, SLC19A1, SCD, FAM13B, COMMD10, EXOC4, P2RX1, KIF18B, MAN1A2, SCN9A, ERP44, NUP153, THSD4, HECTD1, CLCN3, EHMT1, ZFP36L1, SEPTIN9, ZC3H13, CLIC1, GNAQ, CHD4
